Organism: Homo sapiens
Source: Harmonizome dataset NIBR DRUG-seq U2OS MoA Box Gene Expression Profiles
Set type: drug perturbation
Association: gene-drug perturbation associations by differential expression of gene following drug perturbation
Measurement: gene expression by RNA-seq

Increased expression (68):
FKBP1A, RPS27, ROMO1, UBC, RPS14, RPL37A, S100A2, COX8A, CDC20, RPL18A, PTRHD1, BLVRB, POLR2E, RNPEP, RPL28, S100A6, RPS15, TUBB, PKIG, RPLP2, MZT2A, COX5B, RRP9, SSR4, SH2D4B,
RPL15, NDUFB7, ATOX1, FAU, RPL18, COX6B1, SSNA1, NDUFA11, TIMM8B, RHOG, MZT2B, SNRPD2, RPS10-NUDT3, MLF2, PRRX2, RPL38, NDUFB10, S100A9, SCAND1, IMPDH2, LGALS1, PSMB3, UQCR11, ZDHHC12, HMGA1,
TRAP1, DAD1, MT1E, TMEM109, METTL26, NF2, TMEM258, TIMM17B, LBHD1, ARF1, PHPT1, ECI1, LAMTOR1, GAPDH, POLR2L, EIF5AL1, OLFML3, NCSTN

Decreased expression (145):
EIF3F, B4GALNT4, SNAP29, PIF1, TMA7, NECAP2, COPS3, EEF1D, PPP1R11, CFH, ATP8B2, TUSC1, PSMA1, SUPT7L, STX16, TBC1D20, MRFAP1, ZRANB2, NOLC1, HNRNPDL, SAP18, GTF2A2, PIP5K1A, UQCRH, RPL7A,
RPL12, RPL11, NSMCE2, MPLKIP, PLGRKT, MCM3, TSG101, RPL5, TARDBP, BZW2, COG5, RPL3, ACTG1, PNMA1, COX7A2, MED8, NFKBIA, YEATS2, CRKL, TSEN34, MRM2, LTAP1, WDR45B, ANAPC7, CLCC1,
RPL34, DDX1, RPS4X, RPL10A, MAP1LC3B, RTKN, CFAP20, TACC3, COL6A1, TPT1, TMEM98, LRRC37B, RFWD3, ARPC2, MAGEA8, RPL27A, RRM2, HACD3, PDIA6, EIF1, MAGED1, IDS, BTN3A3, PRIM2, UBE2E1,
SRSF3, COQ9, DYNC1H1, MRPS23, DUSP12, ZNF185, JTB, CCDC50, ARPC3, ZFAND5, COX7A2L, MGAT5, PPP1R12C, VPS26B, NME1-NME2, CERK, CCNL2, CNIH1, GTF3C6, HNRNPAB, MRPS17, MAGEA3, VAPA, TRAK1, CENPV,
GLRX, ARHGEF19, FAM156B, RCC2, ZNF410, KAT5, MRPS7, YY1, ISCA2, PPA1, RUSC1, NTAN1, POLR3D, CDK6, PGK1, RBM3, UGDH, NUDT15, EIF4E2, DYNLL1, TIMM17A, TLE1, BCL9L, MOB1A, HSPA14,
CCNQ, RPL10L, BCL2L11, NDUFA10, UBE2K, RPS17, RPL4, EIF4G2, SLC20A1, BEX2, LAMTOR5, EWSR1, COPS7A, SPNS1, CDKN2C, HSF1, TSR1, RPL23, DOT1L, PRAME

Gene list: AA-46-GL76_0.01uM
Dose=0.01uM, Chloroquine, Apoptosis Inducers;Thiamine uptake inhibitor targeting SLC19A3 (Novartis, 2719)
Link: https://pubchem.ncbi.nlm.nih.gov/compound/2719
